Gene set: BRD-K51575138_TPCA-1_HCC515_24_h_3.33_um
Species: Homo sapiens
Database: Harmonizome dataset LINCS L1000 CMAP Signatures of Differentially Expressed Genes for Small Molecules
Set type: small molecule perturbation
Association: gene-small molecule associations by differential expression of gene following small molecule perturbation
Measurement: gene expression by L1000 assay

Increased expression (57):
1060P11.3, AARS1, ACTA2, AGR2, AKR1B1, APOD, ASNS, ASS1, C1orf116, CFD, COX7A1, CSNK1E, DCN, DES, DUSP1, EFHD1, EIF4EBP1, EPRS1, ETV5, GPRC5A, IRS2, KRT23, LAT2, LMO2, LPAR1,
MAFF, MTHFD2, MYBPC1, NR3C1, NREP, PHGDH, PLXND1, PROM1, PRPF4, PSAT1, PYCR1, RAB11FIP1, RPS4Y1, S100P, SCNN1A, SEL1L3, SEMA3B, SHMT2, SLC2A3, SNHG32, SORBS2, STC2, TARP, TFF1, TFF3,
TNNI2, TPM2, TRIM2, TSC22D3, TSPAN8, WFDC2, ZNF91

Decreased expression (51):
- AURKB (aurora kinase B)
- KIF20A (kinesin family member 20A)
- SOCS1 (suppressor of cytokine signaling 1)
- ZIC1 (Zic family zinc finger 1)
- GLI2 (GLI family zinc finger 2)
- ATAD2 (ATPase family AAA domain containing 2)
- HK1 (hexokinase 1)
- ZFP36L1 (ZFP36 like 1 zinc finger CCCH-type)
- CXCL10 (C-X-C motif chemokine ligand 10)
- PLOD2 (procollagen-lysine,2-oxoglutarate 5-dioxygenase 2)
- ENO1 (enolase 1)
- CCL2 (C-C motif chemokine ligand 2)
- ATP1B1 (ATPase Na+/K+ transporting subunit beta 1)
- PCDH7 (protocadherin 7)
- CAV2 (caveolin 2)
- S100A9 (S100 calcium binding protein A9)
- TNC (tenascin C)
- IGFBP3 (insulin like growth factor binding protein 3)
- TMEM14A (transmembrane protein 14A)
- ACKR3 (atypical chemokine receptor 3)
- GOLGA8B (golgin A8 family member B)
- PBX3 (PBX homeobox 3)
- CPB1 (carboxypeptidase B1)
- PTPRZ1 (protein tyrosine phosphatase receptor type Z1)
- CP (ceruloplasmin)
- CD24 (CD24 molecule)
- FANCI (FA complementation group I)
- PLAU (plasminogen activator, urokinase)
- TOP2A (DNA topoisomerase II alpha)
- CHI3L1 (chitinase 3 like 1)
- MARCKS (myristoylated alanine rich protein kinase C substrate)
- GPNMB (glycoprotein nmb)
- SPRR1B (small proline rich protein 1B)
- RCN2 (reticulocalbin 2)
- ARL4C (ARF like GTPase 4C)
- TMEM45A (transmembrane protein 45A)
- PLA2G4A (phospholipase A2 group IVA)
- ALDOA (aldolase, fructose-bisphosphate A)
- NAV2 (neuron navigator 2)
- SLC2A1 (solute carrier family 2 member 1)
- CRELD2 (CRELD disulfide isomerase 2)
- XIST (X inactive specific transcript)
- TCTN1 (tectonic family member 1)
- H2AX (H2A.X variant histone)
- GBP1 (guanylate binding protein 1)
- CPA3 (carboxypeptidase A3)
- IGF1R (insulin like growth factor 1 receptor)
- CALR (calreticulin)
- PTMA (prothymosin alpha)
- EGFR (epidermal growth factor receptor)
- CXCL9 (C-X-C motif chemokine ligand 9)
